# BRD-K71303366_-666_HEPG2_6.0_h_10.0_um

Organism: Homo sapiens
Source: Harmonizome dataset LINCS L1000 CMAP Signatures of Differentially Expressed Genes for Small Molecules
Set type: small molecule perturbation
Association: gene-small molecule associations by differential expression of gene following small molecule perturbation
Measurement: gene expression by L1000 assay

Increased expression (37):
- H2AC6 (H2A clustered histone 6)
- RCAN1 (regulator of calcineurin 1)
- NEFH (neurofilament heavy chain)
- NT5E (5'-nucleotidase ecto)
- EPB41L3 (erythrocyte membrane protein band 4.1 like 3)
- CEACAM1 (CEA cell adhesion molecule 1)
- HERPUD1 (homocysteine inducible ER protein with ubiquitin like domain 1)
- WWTR1 (WW domain containing transcription regulator 1)
- CAPG (capping actin protein, gelsolin like)
- IDO1 (indoleamine 2,3-dioxygenase 1)
- CEACAM6 (CEA cell adhesion molecule 6)
- KLK6 (kallikrein related peptidase 6)
- SNX7 (sorting nexin 7)
- CHI3L1 (chitinase 3 like 1)
- CAMK2N1 (calcium/calmodulin dependent protein kinase II inhibitor 1)
- CDK19 (cyclin dependent kinase 19)
- PI3 (peptidase inhibitor 3)
- CDC42EP3 (CDC42 effector protein 3)
- MTMR11 (myotubularin related protein 11)
- SRD5A1 (steroid 5 alpha-reductase 1)
- H2BC5 (H2B clustered histone 5)
- CD14 (CD14 molecule)
- GJA1 (gap junction protein alpha 1)
- RGCC (regulator of cell cycle)
- CD24 (CD24 molecule)
- TNFAIP6 (TNF alpha induced protein 6)
- FBLN1 (fibulin 1)
- PLAU (plasminogen activator, urokinase)
- SYNGR3 (synaptogyrin 3)
- CRABP2 (cellular retinoic acid binding protein 2)
- PTN (pleiotrophin)
- ABCA1 (ATP binding cassette subfamily A member 1)
- CCDC92 (coiled-coil domain containing 92)
- PADI2 (peptidyl arginine deiminase 2)
- FLRT2 (fibronectin leucine rich transmembrane protein 2)
- 1060P11.3
- IFRD1 (interferon related developmental regulator 1)

Decreased expression (27):
AQP3 ATF5 ATP5MG CACNA2D2 DHRS2 DLK1 GNAS GNG5 IFT25 KRT13 LRRC41 MAGEA12 MAGEA3 MAGEA5P MAGEA6 MAOA MAP7 MBOAT7 MCUB MMP3 MSLN MYCBP PDE10A PTGDS SPINK1
TCEAL9 TSPYL5
